Organism: Homo sapiens
Source: Enrichr library MCF7 Perturbations from GEO
Set type: genes differentially expressed in MCF7 cells after a perturbation
Resource: http://www.ncbi.nlm.nih.gov/geo/

Up-regulated or higher (501):
ABHD2, ACADVL, ACTR1B, ADIPOR1, ADRM1, AHCY, AKT1, AMOTL2, AMZ2, ANP32B, ANXA5, ANXA6, AP1G2, AP2M1, AP2S1, AP3S1, APH1A, APLP2, APMAP, APOD, ARF1, ARF3, ARF5, ARMCX6, ARPC3,
ATIC, ATP1A1, ATP5F1A, ATP5F1B, ATP5MC3, ATP5PB, ATP5PD, ATP6AP1, ATP6V0B, ATP6V0C, ATP6V0D1, ATP6V1F, ATP6V1G1, ATRAID, ATXN7L3B, AUP1, B2M, BAG3, BANF1, BCAP31, BCAS3, BLVRB, BPTF, BRD2, BSG,
BTG1, C14orf132, C1QBP, CACNG4, CALM1, CAMK2N1, CANX, CAPNS1, CARHSP1, CCDC47, CCND1, CCT2, CCT3, CCT7, CD81, CD9, CD99, CDIPT, CDK4, CDK5RAP3, CEBPB, CELSR2, CENPB, CERS2, CHCHD2,
CIRBP, CITED2, CKAP4, CLDN3, CLDN7, CLIC1, CLIC3, CLN3, CLTA, CLU, CNBP, CNNM3, CNPY2, COPZ1, COX4I1, COX5A, COX7B, COX8A, CPNE3, CRABP2, CRIP2, CSNK2B, CSRP1, CST3, CSTB,
CTCFL, CTSA, CTSD, CUTA, CYB561, CYBA, CYC1, DAD1, DBI, DCTN3, DCTPP1, DDB1, DDIT4, DDR1, DDX39B, DHCR24, DHCR7, DHX40, DIABLO, DYNLRB1, ECHS1, EDF1, EEF1A2, EEF1D, EEF2,
EGR1, EIF2AK1, EIF3B, EIF3CL, EIF4A3, EIF4B, EIF4G1, EIF4H, ENO1, ENY2, EOLA1, EPCAM, EPHX1, ERH, ERP29, EVL, F11R, F8A1, FAM32A, FBL, FBP1, FDFT1, FIS1, FKBP4, FLNA,
FLNB, FOS, FTH1P5, FTL, FXYD3, G6PD, GABARAP, GANAB, GDI1, GGCT, GID8, GNB1, GNB2, GPAA1, GPI, GPNMB, GPRC5A, GPX4, GRB2, GRINA, GRN, GSE1, GSN, GSTM3, GTF2IP1,
H1-0, H1-10, H2AC19, H2AZ1, H2AZ2, H2BC12, H2BC12L, H2BC21, HADHA, HAX1, HDGF, HDLBP, HEBP2, HIGD2A, HIPK1, HK1, HLA-A, HLA-C, HMGB1, HNRNPA2B1, HNRNPAB, HNRNPC, HNRNPM, HNRNPR, HSP90AB1,
HSPA1B, HSPA5, HSPD1, IARS1, ID1, ID2, IER2, IFITM2, IFITM3, IGF1R, IGFBP2, IGFBP4, ILF2, IMPDH2, IQGAP1, ISCU, ITGB4, JTB, JUNB, JUP, KDELR2, KIF5B, KPNA2, KRT19, LAPTM4B,
LDOC1, LGALS3BP, LPCAT1, LRP10, LSR, LY6E, MACROH2A1, MAGED1, MAPK1IP1L, MAPK3, MARCKSL1, MAZ, MCM2, MCM7, MDH2, MIF, MLEC, MLPH, MORF4L1, MPDU1, MT2A, MTCH1, MTCH2, MTHFD1, MYL12A,
MYO5C, MZT2A, NACA4P, NBPF20, NCOA3, NDUFA1, NDUFA10, NDUFA13, NDUFAB1, NDUFB1, NDUFB11, NDUFB2, NDUFB4, NDUFC1, NDUFC2, NDUFS5, NDUFV1, NEDD8, NELFCD, NET1, NEU1, NFAT5, NFE2L1, NFKBIA, NGRN,
NHP2, NME1, NME4, NOMO2, NONO, NOP53, NPC2, NPDC1, NSA2, NUCLEOLIN, NUSAP1, NUTF2, OAZ1, OLA1, ORMDL2, OS9, OXR1, P4HB, P4HTM, PAPSS1, PARK7, PCBP2, PCDHGB3, PDIA3, PDIA6,
PEBP1, PEDS1-UBE2V1, PERP, PFKL, PFKP, PFN1, PFN2, PGAM1, PGD, PGK1, PGRMC1, PHB2, PIEZO1, PKM, PLOD3, PLP2, POLR2J, POLR2J2, POM121C, PPDPF, PPIB, PPIF, PPP1CA, PPP2CA, PPP4C,
PPT1, PRC1, PRDX1, PRDX4, PRMT1, PRPF40A, PRPF6, PRPF8, PRR13, PRR15L, PRRC1, PRRC2B, PRSS23, PRSS8, PSAP, PSMB5, PSMB7, PSMC5, PSMD4, PSME1, PSME2, PTDSS1, PTMA, PTMAP5, PTP4A2,
PTTG1IP, PUF60, PYGB, QARS, RAB13, RAB1B, RAB25, RAB5IF, RABAC1, RAD21, RAMP3, RAN, RARS1, RBBP7, RBMX, RHOA, RHOB, RHOC, RNASET2, RNPEP, RNPS1, RPL11, RPN1, RPS6KB1, RPS9,
RRM2, RTL8C, RTN3, RTRAF, S100A10, S100A11, S100A6, S100P, SARS1, SCAF11, SCAMP2, SCRN1, SCUBE2, SDC4, SEC13, SEC16A, SEC61A1, SEC61B, SEC61G, SELENBP1, SEM1, SERINC3, SERPINA3, SETP4, SF3B1,
SF3B2, SF3B4, SF3B5, SH3GLB2, SLC1A5, SLC24A3, SLC25A1, SLC25A36, SLC25A6, SLC2A4RG, SMARCD2, SMG8, SNRPB, SNRPG, SOD1, SPAG7, SPIN1, SPINT2, SQLE, SREBF1, SRP14, SRRM2, SRSF7, SRSF9, SSR1,
SSR2, SSR4, ST6GALNAC2, STARD7, STRA13, STUB1, SUMO3, SUPT4H1, SYNGR2, SYPL1, TAGLN2, TANC2, TBCA, TCEAL4, TCF25, TECR, TFF3, TFRC, TIMP1, TKT, TM7SF2, TM9SF1, TMBIM6, TMED10, TMED3,
TMED9, TMEM147, TMEM14B, TMEM258, TMEM97, TNFRSF12A, TNPO1, TOMM20, TOMM6, TOMM7, TOP1, TPD52L2, TPI1, TRIM28, TRMT112, TSEN34, TUBB, TUBB3, TUBB4B, TUFM, TXNIP, U2AF1, UBA1, UBE2S, UBE2Z,
UCP2, UGCG, UQCR10, UQCRC1, UQCRFS1, UQCRQ, USP10, USP32, VAMP8, VCP, VKORC1, VPS28, VPS51, VPS72, WDR83OS, WIPI2, XBP1, XPO1, YBX1, YWHAB, ZFP36L2, ZMYND11, ZNF217, ZNF638, ZNF706,
ZWINT

Down-regulated or lower (99):
- ACTB (actin beta)
- ACTG1 (actin gamma 1)
- AGR2 (anterior gradient 2, protein disulphide isomerase family member)
- ALCAM (activated leukocyte cell adhesion molecule)
- BASP1 (brain abundant membrane attached signal protein 1)
- BTF3 (basic transcription factor 3)
- CALM2 (calmodulin 2)
- CCNI (cyclin I)
- CD24 (CD24 molecule)
- COX6A1 (cytochrome c oxidase subunit 6A1)
- COX6C (cytochrome c oxidase subunit 6C)
- COX7A2 (cytochrome c oxidase subunit 7A2)
- CSDE1 (cold shock domain containing E1)
- DAAM1 (dishevelled associated activator of morphogenesis 1)
- DENND1B (DENN domain containing 1B)
- EEF1A1 (eukaryotic translation elongation factor 1 alpha 1)
- EIF3E (eukaryotic translation initiation factor 3 subunit E)
- EMP2 (epithelial membrane protein 2)
- GAPDH (glyceraldehyde-3-phosphate dehydrogenase)
- GNAS (GNAS complex locus)
- H3P6 (H3 histone pseudogene 6)
- H4C3 (H4 clustered histone 3)
- HMGN2 (high mobility group nucleosomal binding domain 2)
- HNRNPA1P10 (heterogeneous nuclear ribonucleoprotein A1 pseudogene 10)
- HSPB1 (heat shock protein family B (small) member 1)
- HUWE1 (HECT, UBA and WWE domain containing E3 ubiquitin protein ligase 1)
- KRT18 (keratin 18)
- LGALS3 (galectin 3)
- MYL6 (myosin light chain 6)
- NACA (nascent polypeptide associated complex subunit alpha)
- NOTCH2NLA (notch 2 N-terminal like A)
- NPM1 (nucleophosmin 1)
- NUCKS1 (nuclear casein kinase and cyclin dependent kinase substrate 1)
- PABPC1 (poly(A) binding protein cytoplasmic 1)
- PABPC3 (poly(A) binding protein cytoplasmic 3)
- PPIA (peptidylprolyl isomerase A)
- PSMA6 (proteasome 20S subunit alpha 6)
- PSMD6 (proteasome 26S subunit, non-ATPase 6)
- RLIM (ring finger protein, LIM domain interacting)
- RPL10A (ribosomal protein L10a)
- RPL12 (ribosomal protein L12)
- RPL13 (ribosomal protein L13)
- RPL13A (ribosomal protein L13a)
- RPL15 (ribosomal protein L15)
- RPL17 (ribosomal protein L17)
- RPL21 (ribosomal protein L21)
- RPL23 (ribosomal protein L23)
- RPL23A (ribosomal protein L23a)
- RPL24 (ribosomal protein L24)
- RPL27 (ribosomal protein L27)
- RPL29 (ribosomal protein L29)
- RPL30 (ribosomal protein L30)
- RPL31 (ribosomal protein L31)
- RPL32 (ribosomal protein L32)
- RPL34 (ribosomal protein L34)
- RPL35 (ribosomal protein L35)
- RPL37 (ribosomal protein L37)
- RPL37A (ribosomal protein L37a)
- RPL39 (ribosomal protein L39)
- RPL4 (ribosomal protein L4)
- RPL41 (ribosomal protein L41)
- RPL7 (ribosomal protein L7)
- RPL7A (ribosomal protein L7a)
- RPL9 (ribosomal protein L9)
- RPLP0 (ribosomal protein lateral stalk subunit P0)
- RPLP1 (ribosomal protein lateral stalk subunit P1)
- RPS11 (ribosomal protein S11)
- RPS14 (ribosomal protein S14)
- RPS15 (ribosomal protein S15)
- RPS15A (ribosomal protein S15a)
- RPS16 (ribosomal protein S16)
- RPS17 (ribosomal protein S17)
- RPS18 (ribosomal protein S18)
- RPS19 (ribosomal protein S19)
- RPS2 (ribosomal protein S2)
- RPS20 (ribosomal protein S20)
- RPS21 (ribosomal protein S21)
- RPS23 (ribosomal protein S23)
- RPS24 (ribosomal protein S24)
- RPS25 (ribosomal protein S25)
- RPS27 (ribosomal protein S27)
- RPS29 (ribosomal protein S29)
- RPS3A (ribosomal protein S3A)
- RPS4X (ribosomal protein S4 X-linked)
- RPS5 (ribosomal protein S5)
- RPS6 (ribosomal protein S6)
- RPS7 (ribosomal protein S7)
- RPSA (ribosomal protein SA)
- SET (SET nuclear proto-oncogene)
- SLC38A1 (solute carrier family 38 member 1)
- SLC38A2 (solute carrier family 38 member 2)
- SLC39A6 (solute carrier family 39 member 6)
- TFF1 (trefoil factor 1)
- TMSB10 (thymosin beta 10)
- TMSB4X (thymosin beta 4 X-linked)
- TPT1 (tumor protein, translationally-controlled 1)
- TRIM37 (tripartite motif containing 37)
- UBB (ubiquitin B)
- ZNF91 (zinc finger protein 91)

Set: EGF GSE6462 mcf7:70
Study: GSE6462
